Organism: Homo sapiens
Source: Enrichr library Proteomics Drug Atlas 2023
Set type: proteins whose abundance changes after treatment with a compound
Resource: https://www.nature.com/articles/s41587-022-01539-0

Up-regulated or higher (144):
LGALS3 PALM3 HSD17B7 ACTBL2 EVI5 SLC25A29 ACSS2 RPP14 ABL1 INO80D ERBB4 MAP2 RACK1 SCPEP1 PLCB4 SEZ6L2 DHRSX NEK4 GORAB CNTNAP3 ARL4A KDM3A KMT2B SEC23A SLC25A39
SNPH GDA DDX60L DDX46 SLC20A1 TPM3 CDC5L FOSL1 TPM4 MTMR8 RAD52 PLCH1 FBXL3 NDRG1 ALDH1A2 PDE5A EHBP1L1 ARHGAP4 ANGPTL4 PLCD1 HMGCS1 LTA4H ROBO3 PRODH KCTD17
SMTN PLOD2 TJP3 TMEM200A GDF15 SCD ABHD3 MFSD8 UBXN8 CLIP2 SNRPA1 HPCAL1 RGS12 AKAP12 ATP5F1A RNF220 MYCBP MYH7B TFDP2 FGFBP1 MZT2B RNF149 SIVA1 LTBP3 LMNA
IFITM3 HMGCR FBXL15 CAPZB DENND4B MLXIPL PIGS ANXA2 PFKFB4 LIN7A DAAM1 MED10 TMSB10 MTUS1 FAM13A ZSCAN20 CDC26 BLOC1S4 PCBD1 SERPINE1 ACP6 SMAD3 TOMM40 USP6NL FDFT1
SASH1 RASGRP2 SQSTM1 VPS26A FRRS1 NQO1 PFKFB1 PRG4 ADGRF1 PHF1 ADGRL1 BPTF DENND4A OGFOD2 KDM5B CYBA RGS19 GALNT5 CXXC5 TMCC1 ALDH1A3 ZBED2 VWA5A PSMB10 PLPP6
CPNE7 USP43 PCDH1 PLEKHA3 FEN1 UBXN1 TXNL1 HTRA2 NEU1 FBXO17 FTH1 TTLL5 CES2 PRAG1 PLAU FAM219B ERRFI1 TEN1 NOLC1

Down-regulated or lower (147):
ABCC9, ABHD6, AHR, ALG3, ANKRD12, AP5Z1, ARHGAP42, ARL15, ARL6IP4, ASAH1, B3GALNT1, BAIAP2, BICRAL, BORA, CAMTA2, CASZ1, CDC37, CDK11A, CENPF, CENPM, CENPP, CEP120, CEP44, CHD7, CLIC3,
CLK4, CNIH4, COQ9, CPAP, CREBZF, DAD1, DDX11, DKK1, DNAJA2, DOHH, DUSP7, DXO, EEF1A1, EFCAB14, EIF4G2, ELAC2, ENC1, FSIP2, GDE1, GPATCH4, GPD1, GPX4, GRAMD1A, GREB1L, GRWD1,
GTF3A, HDAC1, IBTK, IFI30, IFT43, INPP5E, INPP5J, IRS2, ITGB1BP1, KBTBD11, KLHL18, LETMD1, LINS1, LRRC8B, LRRCC1, LYAR, LYST, M1AP, MARS2, METAP2, MKS1, MLX, MOSPD1, MPP2, NAAA,
NADSYN1, NCDN, NFKBIE, NHEJ1, NR2C2AP, NSUN3, PBLD, PDCD2, PDS5A, PEX5, PHF13, PJA1, PLEKHF1, POGZ, POLR2I, POP1, PPAT, PPP1R15B, PPRC1, PSMG4, PXMP2, RAB5A, RBL2, RBMX2, RCHY1,
RFXANK, RGN, RNF114, RNF7, RPP21, RPS27A, RPS28, SAMD8, SDHA, SEMA4D, SEMA6B, SH2D5, SHCBP1, SIAH2, SLC10A4, SLC12A8, SLC26A2, SLC2A3, SLC3A2, SLC7A1, SLC7A2, SON, SRD5A3, STARD9, STRIP2,
SYAP1, TMEM179B, TMEM222, TMEM70, TNS3, TPK1, TRMO, TSPOAP1, TUT1, TYK2, UBAC1, UBE2E3, UBE2S, UBXN2B, USP1, USP13, ZBTB24, ZKSCAN2, ZMYND19, ZNF146, ZNF217, ZNF317

Set: VUF11207
